Organism: Homo sapiens
Source: Harmonizome dataset LINCS L1000 CMAP Chemical Perturbation Consensus Signatures
Set type: small molecule perturbation
Association: gene-small molecule associations by differential expression of gene following small molecule perturbation
Measurement: gene expression by L1000 assay

Increased expression (1):
CASP10

Decreased expression (1):
- E2F2 (E2F transcription factor 2)

Gene list: potassium-dichromate
